trichostatin A-5065
Homo sapiens, Harmonizome dataset CMAP Signatures of Differentially Expressed Genes for Small Molecules

Set type: small molecule perturbation
Association: gene-small molecule associations by differential expression of gene following small molecule perturbation
Measurement: gene expression by microarray

Increased expression (100):
FBXW7 DUSP1 PKP2 PPARD COBL RRAGD IRF6 MLLT3 SKI CXCR4 PSMB9 CORO1A RGS4 TRAFD1 PDE4DIP IRS2 RGL1 BMP4 ASAP3 CDKN1A PI4K2A LYST MAP2K3 KCNH2 ABCG1
TNIK BMAL1 AQP3 PTGER4 SERPINI1 PAIP2B PER1 STON1 DPYSL4 ARG2 BAMBI TENT5C IL1RAP CFAP69 PPL AVPI1 MMP1 TUFT1 SYT1 ABTB2 BAIAP2 RHOB H1-10 ST3GAL5 FABP4
TUBB2B EGR2 CDKN2D KIF5C STARD5 DUSP10 STK17A LIFR APAF1 PDGFRA PLPPR4 RAI2 ASMTL NEDD4L SH3GL3 KIAA0513 PTPN1 NFKBIE GRK5 MARK4 BCL6 CCN2 TJP3 STC1 PRKAR2B
CTH NR6A1 KCNJ2 RNF24 MMP11 COL21A1 WHRN ENOX1 NEU1 MAPT NHERF1 LMCD1 GMPR LINC00260 GFPT2 RAB11FIP1 NEDD9 DNAJC12 CLTCL1 CRISPLD2 ANGPTL4 ARHGAP26 PCDH9 RAB31 TNFSF9

Decreased expression (100):
- ADNP (activity dependent neuroprotector homeobox)
- ALPK1 (alpha kinase 1)
- AP5S1 (adaptor related protein complex 5 subunit sigma 1)
- APOL6 (apolipoprotein L6)
- ARMC6 (armadillo repeat containing 6)
- BCAR3 (BCAR3 adaptor protein, NSP family member)
- CASD1 (CAS1 domain sialic acid O acetyltransferase 1)
- CBR3 (carbonyl reductase 3)
- CCRL2 (C-C motif chemokine receptor like 2)
- CHM (CHM Rab escort protein)
- CLCF1 (cardiotrophin like cytokine factor 1)
- COA7 (cytochrome c oxidase assembly factor 7)
- COIL (coilin)
- CUL1 (cullin 1)
- DCTN4 (dynactin subunit 4)
- DEAF1 (DEAF1 transcription factor)
- DEPDC1 (DEP domain containing 1)
- DHRS3 (dehydrogenase/reductase 3)
- DNAJC17 (DnaJ heat shock protein family (Hsp40) member C17)
- DNAJC2 (DnaJ heat shock protein family (Hsp40) member C2)
- DUSP4 (dual specificity phosphatase 4)
- E2F8 (E2F transcription factor 8)
- EXOSC10 (exosome component 10)
- FADD (Fas associated via death domain)
- FJX1 (four-jointed box kinase 1)
- FOSL1 (FOS like 1, AP-1 transcription factor subunit)
- FOXA1 (forkhead box A1)
- FST (follistatin)
- GABPA (GA binding protein transcription factor subunit alpha)
- GBX2 (gastrulation brain homeobox 2)
- GNA14 (G protein subunit alpha 14)
- GTF2I (general transcription factor IIi)
- HAS2 (hyaluronan synthase 2)
- HIPK2 (homeodomain interacting protein kinase 2)
- HMGA2 (high mobility group AT-hook 2)
- IFIT2 (interferon induced protein with tetratricopeptide repeats 2)
- INHBB (inhibin subunit beta B)
- KAT6B (lysine acetyltransferase 6B)
- KBTBD4 (kelch repeat and BTB domain containing 4)
- KDM4D (lysine demethylase 4D)
- KEAP1 (kelch like ECH associated protein 1)
- LIF (LIF interleukin 6 family cytokine)
- LMNB1 (lamin B1)
- LPAR1 (lysophosphatidic acid receptor 1)
- LRIF1 (ligand dependent nuclear receptor interacting factor 1)
- LRRC41 (leucine rich repeat containing 41)
- LUC7L2 (LUC7 like 2, pre-mRNA splicing factor)
- MACROH2A2 (macroH2A.2 histone)
- MCRS1 (microspherule protein 1)
- MEPCE (methylphosphate capping enzyme)
- METTL16 (methyltransferase 16, RNA N6-adenosine)
- METTL4 (methyltransferase 4, N6-adenosine)
- NDC80 (NDC80 kinetochore complex component)
- NDP (norrin cystine knot growth factor NDP)
- NMI (N-myc and STAT interactor)
- NUP62 (nucleoporin 62)
- NUPR1 (nuclear protein 1, transcriptional regulator)
- PDK1 (pyruvate dehydrogenase kinase 1)
- PEX14 (peroxisomal biogenesis factor 14)
- PEX26 (peroxisomal biogenesis factor 26)
- PLAU (plasminogen activator, urokinase)
- PLPP3 (phospholipid phosphatase 3)
- PMCH (pro-melanin concentrating hormone)
- PPCS (phosphopantothenoylcysteine synthetase)
- PPRC1 (PPARG related coactivator 1)
- PXDC1 (PX domain containing 1)
- QRICH1 (glutamine rich 1)
- RIN2 (Ras and Rab interactor 2)
- SERPINH1 (serpin family H member 1)
- SMAGP (small cell adhesion glycoprotein)
- SMARCAL1 (SNF2 related chromatin remodeling annealing helicase 1)
- SMG9 (SMG9 nonsense mediated mRNA decay factor)
- SPIN1 (spindlin 1)
- SRSF4 (serine and arginine rich splicing factor 4)
- SRSF8 (serine and arginine rich splicing factor 8)
- STAG1 (STAG1 cohesin complex component)
- SUGCT (succinyl-CoA:glutarate-CoA transferase)
- SUV39H1 (SUV39H1 histone lysine methyltransferase)
- TACO1 (translational activator of cytochrome c oxidase I)
- TAF5 (TATA-box binding protein associated factor 5)
- TCERG1 (transcription elongation regulator 1)
- TGFB1I1 (transforming growth factor beta 1 induced transcript 1)
- THAP1 (THAP domain containing 1)
- TMEM254 (transmembrane protein 254)
- TOE1 (target of EGR1, exonuclease)
- TRIM13 (tripartite motif containing 13)
- TRIM5 (tripartite motif containing 5)
- TTC27 (tetratricopeptide repeat domain 27)
- TUBGCP3 (tubulin gamma complex component 3)
- UNKL (unk like zinc finger)
- VEGFC (vascular endothelial growth factor C)
- YJU2 (YJU2 splicing factor homolog)
- ZBED1 (zinc finger BED-type containing 1)
- ZC3H4 (zinc finger CCCH-type containing 4)
- ZCCHC10 (zinc finger CCHC-type containing 10)
- ZNF165 (zinc finger protein 165)
- ZNF668 (zinc finger protein 668)
- ZNF764 (zinc finger protein 764)
- ZNHIT2 (zinc finger HIT-type containing 2)
- ZZZ3 (zinc finger ZZ-type containing 3)
